# Mycn Usp7 Restore Chemosensitivity GSE162680 1

Organism: Mus musculus
Source: Enrichr library RNAseq Automatic GEO Signatures Mouse
Set type: genes differentially expressed between conditions of a GEO RNA-seq study

Up-regulated or higher (250):
Izumo4, Mgat1, Kcnh3, Tnfrsf18, Suox, Flt3l, Wnt9a, Ankrd35, Insrr, Renbp, Mib2, Spsb2, Gsto2, Acbd4, Gem, Slc25a35, AI413582, Ifih1, Nlrc5, H1f2, Syne1, Pald1, Trim7, Acad11, Cdkn1a,
Tmem86a, Gpr158, Carinh, H2-T22, Tns2, Cacna2d2, Ift172, Ltk, Dnajb2, Adora2a, Csf2ra, Map4k2, Fignl2, Hexa, Mif4gd, Rnf215, Cox6b2, Isg20, Anxa6, Abcd1, Rasgrf2, Slc8b1, Aldh4a1, Abhd16a, Nr1d1,
Mst1, Pyy, Parp9, Oas1c, Ddx60, Ltbp3, Kiss1r, Tfeb, Itpr2, H2ac18, Dlec1, Plekhb1, Gbp7, Apol10b, Pik3ap1, Hsf4, Oas1b, Itm2c, Afg1l, H2-Q4, Osr2, Neurl3, Ggt5, H2bc4, Stat1,
Lgals3bp, Irf8, Gpr146, Mid1ip1, Glb1l2, Rasal3, Uba7, Camk2n1, Marchf4, H2-T23, Icosl, Mmp11, Smim24, Il17rc, Cyp4f13, Rab43, Tnfrsf14, Blvrb, Phlda3, Nab2, Apol9a, Dio1, Dhx58, A930003A15Rik, H2-M3,
Trim3, Pafah2, Gsdmd, Tmem50b, Chid1, Trim21, Oas1g, Fmo5, Ca8, Atosb, Psmb8, Tapbp, Bbln, Nceh1, Helz2, Tnfrsf1a, Slc43a2, Irgm2, Stard3, Kank2, Tescl, Slc27a1, H2-Q2, Herc6, Lamb2,
Rgl3, Rps18-ps3, Mx1, Ifi35, Mycbpap, Mov10, H2-K2, Klhl26, Kl, Ech1, Ighv5-17, F5, Nfkbie, Apol7c, Mppe1, Rhoc, Rab3b, Arhgap4, Cfap119, Tdrd7, Oas3, Ccdc69, Igkv6-32, Ap3m2, Gvin-ps3,
Card11, Misp3, Zfp185, Igtp, Flii, Pcdh1, Sirt7, Zbp1, Naglu, Ccpg1, Irf1, Notum, Scg2, Ablim2, Lasp1, Parp12, Znfx1, Ifi27, Cyp4f17, Fam3a, Pias3, Rnf213, H2-M2, Smpd1, Pgf,
Os9, Dnai1, Dtx3l, Srpk3, Rasa4, Trim56, Apof, Oasl1, Tent5a, Caskin2, Irf7, Tap2, Serpinb8, Pacsin3, H3c14, Myo1c, Slc46a3, Mfsd12, Stat2, Creb3l2, Rgs14, Rhbdl1, Optn, Kcnc2, Vil1,
Jup, Deup1, H2ac19, Tmem63a, Rfx2, Fbxl8, Zbtb4, Ghdc, Irf3, Plekhb2, Tspo, Oplah, Chst1, Pld3, Lgals8, Cav2, Sstr5, Cd82, Pkd1l3, Coro1a, Nxph3, Notch4, Ypel3, Psmb9, Phf1,
Zdhhc18, Slc25a29, Sppl2b, Jak3, Rps18-ps6, Parp10, Thpo, Nkd1, Klhdc1, Coro6, Aldh3a2, Wfs1, Irgm1, Rab13, H2-T5, Scml4, Ell2, H2ac25, Dock6, Tmem130, Fhad1, Armc5, Caly, Ctso, Ficd

Down-regulated or lower (250):
Mapk8, Srsf3, Usp14, Zmym2, Jpt2, Ola1, Fam169a, Ergic1, Ranbp1, Adh5, Mrpl18, Npm1, Mtf2, Znrf2, Eif3e, Snrpc, Rps26, Arl5b, Mif, Bid, Eif4g2, Rsl24d1, Utp15, Csde1, Rpl12,
Hspa9, Tmeff1, Nras, Pabpc1, Rnps1, Eef1b2, Fkbp4, Dars1, Pus7, Rnf2, Rps7-ps3, Fabp5, Odc1, Gm7336, Rpl4, Csnk2a1, Srsf6, Rsl1d1, Bzw1, Timm9, Prmt5, Snrpe, Uqcrfs1, Ptcd3, Pfdn4,
Wtap, Cpsf6, Cct8, Hnrnpc, Rpl24, Dynlt1a, Idi1, Wdr75, Rps6kb1, Pphln1, Eif5, Cdca2, Cdca7, Eif1ax, Hnrnpa1, Kctd5, Rps2, Rpf2, Sfxn1, Grwd1, Zfp141, Zkscan1, Hspd1, Snrpd3, Tmem131l,
Psma6, Fbl, Prpf40a, Eif2s1, Polr1g, Nap1l1, Ldha, Eif4a1, Uck2, Metap2, Acp1, Nif3l1, Alkbh1, Clns1a, Naa30, Ak6, Slc4a7, Rbm12, Wdr12, Top2b, Tfrc, Bzw2, Nefh, Psmc6, Anp32b,
Appl1, Carm1, Larp4, Lin7c, Lsm3, Nifk, Bri3bp, Ppip5k2, Apex1, Zfp266, Rpl34-ps1, Hdgf, Gtpbp4, Mzt1, Zfp146, Chd1, Ppia, GM20390, RP23-316L10.2, Rplp2, Eef1e1, Nucks1, Ybx1, Srsf7, Wdr43,
Strap, Pbrm1, Dnajc9, Spast, Cks1b, Bclaf1, Nkrf, mt-Nd5, Rpl15, Sumo2, Ube2k, C1qbp, Kras, Naca, Uri1, Ipo5, Snrpd1, Rnmt, Rpl3-ps1, Mthfd2l, Cct3, Rpl35, Seh1l, Lrrc40, Set,
Rbm17, Nme1, Bcat1, Tcp1, E2f3, Cct5, Mbtd1, Rrp15, Cmah, Sos1, Rpl5, Cct2, Rrp1b, Nhp2, Polr1b, Cacybp, Snu13, Erh, Gnl3, Gpatch4, Rpl28-ps1, Prmt1, Rplp0, Med21, Ube2g1,
Rpl7a, Zmynd19, Rpl23a, Nop56, Snrpb2, Pa2g4, Knop1, Rnaseh2b, Snrpd2, Tomm70a, Supt16, Ipo4, Rpl31, Gars1, Hnrnpll, Elovl6, Tra2b, Eif2s2, Shmt1, Ddx21, Eif4e, Rps28, Hsp90ab1, Ipo11, Pnpt1,
Nop58, Rps5, Erhrt-ps, Eif5a, Mapk1ip1l, Sinhcaf, Eny2, Naa15, Serbp1, Fkbp3, Btf3, Rcbtb1, Thoc7, Obi1, Polr1f, Mrps5, Cbx3, Dkc1, Hnrnpk, Taf1d, Wdr77, Adarb2, Sms, Mex3a, Dhx36,
Nudcd2, Tkt, Gmps, Enah, Cd276, Nme4, Rpl27a, Pkm, Zfp81, Timcc, Eprs1, Hmgb3, Ppan, Nucleolin, Fdft1, Hdac2, Ythdf1, Ssb, Thap12, Memo1, Caprin1, Kpna3, Sod2, Gm8186, Ppp1r14b

Study: GSE162680
